Gene set: Ec-Specific Glut1 Pups P6 GSE141924 1
Species: Mus musculus
Database: Enrichr library RNAseq Automatic GEO Signatures Mouse
Study: GSE141924
Set type: genes differentially expressed between conditions of a GEO RNA-seq study

Up-regulated or higher (250):
Tbcel, Adamts8, Lrrc28, Scn3b, Aldh1l1, Cfap36, Fgf1, Vrk2, Ercc5, Tm7sf3, Ass1, Wfdc1, Gpcpd1, Cd36, Dock3, Srxn1, Ccdc184, Rab11fip5, Serpine2, Mmd2, Cd34, Impact, Cpe, Nlrp3, Dhx35,
Arhgef4, Ddias, mt-Cytb, Snx20, Mylip, Exoc4, Fabp7, Ak3, Il1rap, Pde7b, Lrrc18, Dglucy, mt-Nd2, Dysf, Acsbg1, Col4a2, Abat, Clca2, Nfe2l2, Sfxn5, Oasl1, Snx2, Anxa1, Fez1, Cbx7,
Gpr160, Ifi203, Ptafr, Cxcl10, Htra1, Kif5a, Thyn1, Ppp2r2c, Ppef1, Creg1, Pmaip1, Fas, Aqp4, Sesn2, Gm4767, Sulf2, Me1, Apobec1, Nr1d1, Nhlrc3, Bax, Rpl36a-ps3, Kif5c, Kcnk13, Smim20,
BC028528, Aaas, Cep170b, Slc25a18, Ccng1, Gfap, Pitpnc1, Rbm7, Pros1, Mdm2, Ctnnd2, Ybx1, Prrg4, Igfbp7, Cass4, Plaat3, Pllp, Aim2, Gpr183, Slc41a3, Nomo1, Abhd4, Aldh2, Zmat3, Clec5a,
C5ar1, Rsad2, mt-Nd4l, Gprc5b, Kitl, Adcy1, Tnfrsf10b, Lmna, Cpped1, Dbt, Svop, Nav2, Anks1b, Clec7a, Zfand2a, Antxr2, mt-Nd4, Gria3, Eda2r, Trp53inp2, Gng10, Fat1, Gm37240, Sos2, Hells,
Was, Vti1a, Cd180, mt-Nd6, Egfr, Cfap68, Ak1, Ace2, Scube1, Camk1d, Mpv17l2, Ptprz1, Rpl3-ps1, Cdc42bpg, Enho, Mgmt, Ephx1, Inka2, Rap1a, Gtse1, Cd44, Cd53, Prkcd, Hpgd, Nrsn1,
Zbtb20, Dner, Rab7b, Carmil1, Rpp14, Ptprc, Commd10, Dcxr, Fam107b, Nmb, Slco1a4, Rps27l, Adamts16, Rap2a, Mertk, Abcc5, Coq8a, Cdkn1a, Rps19, Rab43, Etl4, Ubl3, Mapk6, Atg12, Slc12a5,
Nacc2, Ccl24, Cox6b2, Sdc4, Gpm6b, Tap1, Commd3, Ptprt, Cdk14, Rad18, Blm, C1s1, Aen, Cd81, Nr3c2, Gnptab, Magix, Rnf169, Adora1, Agap1, Polk, Slc36a4, Crbn, Tnfsf18, Rbm43,
Mrpl48-ps, Ednrb, Rxylt1, Hbegf, Pacsin3, Dbp, Evi2a, Ces2e, Retreg1, Slc2a9, Ca5b, Plxna4, Tbc1d5, Cd4, Slc15a2, Pcdh10, Orai2, Mapkapk3, Ifi202b, Dhx40, Sgpp2, Pik3ap1, Aldoc, Spp1, Gclc,
Ei24, Slc15a3, Phgdh, mt-Nd5, Phlda3, Nptn, Esr1, Dync1i1, Ddit4l, Anxa11, Prkce, Slc1a2, Serpina3g, Ecm1, Mmrn2, mt-Nd1, RP23-354L15.1, Adam15, Tmem184c, Cpt1c, Zfp365, Arl4d, Nr1d2, Slc19a2, Ttyh1

Down-regulated or lower (250):
Prkag2, Ctbp2, Stxbp1, Zyx, Notch1, Tead2, Kank1, Ogt, Lef1, Nectin2, Palm, Ctps1, Gabarapl1, Nxn, Vwf, Mark1, Pfkp, Il11ra1, Pgm5, Crebzf, Ttr, Ccdc8, Ccn2, Tek, Dcstamp,
Pxdn, Mmp15, Prag1, Rnaseh2c, Llgl1, Hey1, Gja5, Bspry, Baz1b, Anxa6, Banp, Mars2, Adgra2, Mlph, Sh3bp5, Zfp966, Six5, Oaz2, Grb10, Brms1l, Lhx6, Foxk1, Luc7l3, Carmil2, Nek6,
Tmem51, Auts2, Znrf1, Kcp, Shb, Zfpm1, Ret, Ddah2, Ift54, Sema6a, Pcdhgc3, Rasgrp2, Stk16, Tpm4, Zkscan4, Gnb4, Gab1, Smad6, Mvb12b, Lypd1, Magi1, Sparcl1, Zfp467, Dmpk, Bcorl1,
Cdca7, Fkbp10, Enpp3, Pim3, Rab11fip1, Nfkb1, 2900026A02Rik, Ppp1r2-ps4, Erbb2, Mtss1, Tfpi, Chst1, Rxra, Dbn1, Rgs3, Fzd1, Pik3c2b, Eln, Igf1r, Usp33, Csnk1e, Slc52a3, Crim1, Lypd2, Cdc16,
Stfa3, Zmiz1, Slc45a4, Ywhah, Nrarp, Itga5, Limk2, Apod, Fn1, Nos3, Plcb3, Polg, Plekhg2, Srsf1, Slc12a7, Eml4, Tspan14, Dynll1, Dip2c, Hspa12b, Ube2o, Cdh11, Arxes2, Ppm1m, Emp2,
Tardbp, Lama1, Vasp, Ctnnbip1, Ctnnd1, Nova2, Tial1, Tead1, Ripor2, Tnrc18, Fndc1, Cat, Etv6, Smtn, Hid1, Cacna1e, Wbp1l, Helz, Arhgef5, Ackr5, Anxa4, Coro2b, Zfp69, Sipa1, Strbp,
Kcnh2, C2cd2, Ints3, Scarb1, Gatm, Hbb-y, Alpk3, Dpp9, Khdc4, Syne2, Ahsa2, Col4a3, Gadd45gip1, Tbx1, Jph1, Plekhh1, Ca14, Hsd3b7, Pdgfa, Zdhhc18, Ccl19-ps4, Cdc42bpb, Sox12, Rcan2, Best1,
Tgfb1i1, Fscn1, Uba5, Ly75, Plekhg1, Fhip2a, Flvcr2, Grb7, Chtf8, Madcam1, Cebpd, Hdac3, Igfbp4, Tspan2, Trip10, Wnk2, Vcl, Ddx17, Mtss2, Dchs1, Rps6ka1, Cnn2, Slc6a17, Pnkd, Thbd,
Smad3, Zfta, Hdac7, Edn1, Gpr85, Rassf9, Zfp521, Vsig2, Ccdc136, Serpine1, Cavin2, Map3k12, Nhsl2, Ksr1, Boc, Myadm, Bcr, Bcl2, Msln, Slc7a1, Fbxl2, Chst2, Afap1, Arrdc4, Pnisr,
Adora2a, Tcf7l1, Bach2, Actn1, Gtf2i, Abl1, Slc1a4, Adgrg6, Mrtfa, Ints8, Men1, Slc2a1, Klf13, Cavin1, Pdia5, Nsmf, Ak2, Lrp8, Itpkb, Dnajb5, Ark2c, Nr2f2, Frem1, Fgd5, Foxo1
